Organism: Homo sapiens
Source: Harmonizome dataset NIBR DRUG-seq U2OS MoA Box Gene Expression Profiles
Set type: drug perturbation
Association: gene-drug perturbation associations by differential expression of gene following drug perturbation
Measurement: gene expression by RNA-seq

Increased expression (5):
IFI27L2, FBXW5, GNA12, EIF4E2, PPDPF

Gene list: CB-13-WC72_0.01uM
Dose=0.01uM (Novartis)
